Organism: Rattus norvegicus
Source: Enrichr library DrugMatrix
Set type: genes differentially expressed in rat or human cells and tissues after a compound
Resource: https://ntp.niehs.nih.gov/drugmatrix/

Up-regulated or higher (327):
Tm9sf2 Cd3d Cavin3 Snrnp25 Dio1 Mmp14 Sc5d Ndufb5 Pxmp2 Rnf10 Pon1 Srsf11 Serpind1 Cideb Unc5a Hand1 Fbxo9 Itpa Cyp2c6 Acox2 Cpq Ugdh Cyp51 Tmed9 Sult1a1
Slc38a3 Cyp2f4 Eif4a1 Psmg1 Timm8a1 Psmb3 Cth Atp5mc2 Arl1 Lipc Mrfap1 Dnajc3 Swi5 Pnpt1 Cops9 Mgst1 Mtarc2 Cyp2c11 Park7 Pgam1 Mgat1 Mtch2 Pemt Gpat4 Mbl1
Lhpp Timm10 Adi1 Mapk6 Ndufb7 Acads Slc7a9 Mat1a Mgmt Cyb5a Polg2 Havcr1 Ube2b Bsg Ccdc47 Pigu Osbpl9 Mtss1 Cyp4f6 Tsku Erp29 Aifm1 Fbp1 Clpx C1qbp
Gss Proc Dpp4 Uso1 Pah Rpl39 Cyp2a2 Dgat2 Ndufv2 Pnp Rab29 Hpn Agxt2 Serpina3c Atp5f1c Pebp1 Slco2b1 Tuba1b Rapgef4 Tst Mpst Wbp1l Acsl4 Ndufa3 Btbd2
Fth1 Itih3 Yipf5 Dstn Sult1b1 Hoga1 Slc22a7 Id3 Enpep Copb2 Psma1 SULT1C1 Rab38 Gda Cpb2 C13h1orf115 Fkbp1a Prps1 Sigmar1 Rexo4 Ap2m1 Pdpk1 Ubl4a Tram1 Upb1
Smim14 Acp2 S100b Arf5 Ca3 Psmd6 Hnrnpa1 Mtarc1 Prkag1 Rps15 Cib1 Mpc1 Slc66a2 Alb Cd302 Snrpel1 Lcat Csde1 Alad Tspan12 Fgb Plau Hprt1 Kansl2 Pfdn2
Timm23 Kynu Ndufb11 Lrp1 Mrpl10 Emc3 Arl8b Nipsnap1 Tmbim6 Hsd17b2 Slc37a4 Ppp1cc Aspg Ssr2 Ugt2b15 Tns1 Dpyd Cycs Cr1l Hsd17b6 Thnsl2 Lsr Gsta3 Lamtor1 Ppp1ca
Maob Prlr Nr1h4 Stat3 Smpd1 Rdh11 Apoe Lrpap1 Plg Il1rap Rpsa Clk4 Scarb1 Dusp7 Uox Tmem176a Fam162a Apoa2 Nme1 Aif1 Otc C9 Nme3 Sdc2 Bri3
Cpn1 Gstp1 Akr1d1 Manf Fmo1 Mst1 CES5 Spp2 Klf9 Nr1i2 Gemin6 Cdo1 Prdx4 Churc1 Unc50 Gsta2 C8b Tmed10 Ces1e Psma4 Nedd8 Asgr1 Gc Hspa8 Ca5a
Creld2 Echs1 Usp18 Cdc42 Fmo3 Bckdhb Fbxw5 P4hb Sec11a Serpina3m Slc2a2 Rbm25l1 Fabp7 HSD3B Ctsc Comt Ctsl Etfb Snx3 Fcgrt Lamtor2 Gjb1 Hnrnpk Mrnip Lamp1
Vtn Lypla2 Plaat3 Hacl1 Reep6 Slc10a1 Ephx2 Igfbp3 Prkd3 Pdia4 Dpys Avpr1a Myd88 Apcs Lamp2 Serping1 Mrpl43 Cstb Gtf2b Adtrp Pfkfb1 Npm1 Rbm8a Ddx27 Amacr
Psme2 Ywhag Abhd14b C5h1orf210 Dynll1 Use1 Tpt1 Sult2a1 Srsf5 Pdia3 Ndufs7 Eif4ebp1 Acadm Grpel1 Cisd1 Rnf5 F10 Sparc Pgrmc1 Gckr Hsd17b10 Cyp1a2 Hp Sod1 Reln
Serpina3n Bpnt1 Rarres2 Desi2 Cfi Sds Ephx1 Cdh1 Slc7a7 Mrps12 Scp2 Polr2i Ufsp2 Arf4 Tat Haao Srd5a1 Hadh Cyp2e1 Fkbp11 LOC498277 A2m Slc27a2 LOC685548 Mrps25
Khk Rpl18

Down-regulated or lower (273):
Abcc6, Acaa2, Acadl, Acadvl, Acly, Acsl1, Acss2, Adh1c, Adora3, Adra2b, Ahcy, Akr7a3, Alcam, Aldh3a2, Anapc2, Ang, Ankrd13c, Apoa1, Apoa5, Apoc1, Arap1, As3mt, Asic3, Atp5f1a, Atp5f1d,
Atp5mc3, Atp5mf, Atp5pb, Azgp1, Banf1, Bkgd, Bmp1, Bola1, Btf3, C18h18orf32, C1qa, C3, C4bpb, C5l1, C9h2orf69, Capn15, Carhsp1, Ccl6, Cd63, Cd74, Cdc50a, Cdv3l1, Cebpa, Cela1, Cept1,
Chchd3, Chdh, Chmp5, Chpt1, Chst10, Clta, Cmbl, Cmtr1, Cops4, Cp, Cpt2, Creg1, Crym, Csrp1, Cxcl12, Cxcl9, Cyp2c22, Cyp3a18, Dcxr, Ddc, Decr1, Depp1, Diaph1, Dis3l, Dlc1,
Dnpep, Dram2, Dusp2, Dusp3, Echdc2, Eef1b2, Ehhadh, Eif2s1, Eif4g2, Eif5, Erlin1, Esd, Faap24, Fads1, Fahd2a, Fasn, Fetub, Fos, Fyttd1, G6pc1, Gamt, Gars1, Gbe1, Gclc, Gclm,
Ghdc, Glod5, Glul, Gnmt, Grhpr, Gstm1, Hadhb, Hao2, Hectd1, Hikeshi, Hnrnpm, Hrg, Hspa5, Hspb8, Hspe1, Ibsp, Inmt, Insig2, Ip6k1, Isca2, Kank1, Kat2b, Katnbl1, Kcna2, Kgd4,
Kmo, Lage3, Laptm4b, Ldha, Ldhal1, Lman1, LOC100125365, Map2k5, Mat2b, Med1, Memo1, Mgat3, Mif, Mmp2, Mrpl15, Mrpl28, Mrps23, Mrps33, Mrps5, Mrps7, Msrb1, Myh9, Naxd, Ndfip1, Ndufa5,
Ndufb8, Nfe2l2, Ninj1, Nit1, Nlgn2, Nme2, Nnt, Notch2, Npc2, Nptxr, Nr1h3, Nrep, Nubp1, Oaf, Orm1, Os9, Osgin1, Pabir1, Pacc1, Papss2, Pck1, Pecr, Perp, Pfdn5, Pgap6,
Pgk1, Phb2, Pigr, Plbd2, Plk2, Pmvk, Pon2, Popdc2, Ppa1, Ppp1cb, Ppp1r3c, Prdx1, Psma6, Psmb4, Psmd2, Psme1, Ptpa, Pts, Rab5if, Rai14, Ran, Rbp1, Retsat, RGD1561181, RGD1565157,
Rida, Rnase4, Rnf19a, Rpl10, Rpl12, Rpl32, Rpl6, Rps10, Rps17, Rps19, Rps6, Rps7-ps20, Rrp7a, Sar1b, Sars1, Scn4a, Sdhb, Selenbp1, Selenof, Selenoh, Selenop, Serp1, Serpina10, Serpini2, Sert1,
Shfl, Shmt2, Slc19a2, Slc22a18, Slc25a10, Slc25a25, Slpi, Smpdl3a, Snw1, Spon2, St3gal6, Stmn1, Stt3b, Sult1e1, Sumo3, Tacr1, Tagln2, Tars1, Tcp1, Tgoln2, Tln2, Tm4sf4, Tmed7, Tmem14c, Tmem150a,
Tmem205, Tmem223, Tmem97, Tmt1a, Tprg1l, Tubb4b, Txn1, Txndc15, Ubl3, Ugp2, UGT1A6, Uqcrc2, Uqcrh, Urah, Vegfa, Vkorc1, Vps51, Vrk3, Wfdc2, Xylb, Zc3h15-ps3, Zfand6, Zfp260

Gene set: Atropine-2.3 mg/kg in Water-Rat-Liver-5d
